Gene list: MYCN
Species: Homo sapiens
Database: Harmonizome dataset LINCS L1000 CMAP CRISPR Knockout Consensus Signatures
Description: v-myc avian myelocytomatosis viral oncogene neuroblastoma derived homolog. This gene is a member of the MYC family and encodes a protein with a basic helix-loop-helix (bHLH) domain. This protein is located in the nucleus and must dimerize with another bHLH protein in order to bind DNA. Amplification of this gene is associated with a variety of tumors, most notably neuroblastomas. Multiple alternatively spliced transcript variants encoding different isoforms have been found for this gene. [provided by RefSeq, Jun 2014] (NCBI Entrez Gene Database, 4613)
Link: https://ncbi.nlm.nih.gov/gene/4613
Set type: gene perturbation
Association: gene-gene associations by differential expression of gene A following perturbation of gene B
Measurement: gene expression by L1000 assay

Increased expression (249):
IFI27 CXCL8 MX1 S100P ANXA3 LTF ISG20 ISG15 RGCC KRT13 CSRP3 DHRS3 TNFSF10 KRT19 TGM2 IFI44L BMP4 PTGIS FXYD3 OAS2 MSX1 USP18 IFI6 DKK1 MYBPC1
MMP12 GALNT12 PDE4B OPTN CEACAM1 ATF3 SLC2A5 MALL HERPUD1 NEDD9 IFITM1 BCL2A1 DRC9 BAG2 AKAP12 MLF1 NEK7 TSPAN1 OAS3 SPRR3 ALOX5AP PLSCR1 IRF6 PLCB1 ALDH1A1
IFI16 IFI44 CD14 ITGA6 TMC5 CDH3 SLPI NEBL CTSS CLCA4 DNMT3A IFIT1 LY6D TNNC1 THEMIS2 NFATC3 ANO1 ALDH5A1 KDELR3 IFI35 ITM2C MUC4 ERAP2 GPRC5A TMPRSS4
RARRES1 MYRF WIF1 ANXA1 CEACAM6 RSAD2 OAS1 CTTN HSPA8 GZMB GABRP ATP6V1D TRAM1 MDK CD163 PIP5K1B SLC1A3 LCN2 PLTP SRC SLN ATG5 CLDND1 IGFBP2 HERC6
GCNT3 XAF1 IGF2BP3 ABLIM1 ADA CD55 EMP1 DNAJB9 ME2 MAGEA3 BMAL2 SRPX2 RGS10 CD53 PRF1 TREM1 EMX2 HPGD MMP7 IFT57 FBN1 BTG2 SINHCAF SPON1 C1S
AIM2 SERPINB9 CCL14 PSAT1 MGP ALDH1A2 MUC5B TPM4 VSIG4 S100A12 HERC5 RBMS1 MAPK1 MT1M DHRS9 RNASET2 KLK10 PLA2G2A MSMB SAMD9 SLC16A1 CNTN1 SERPINF1 WSB2 RAB25
MMP10 MPO VAMP5 CASP10 RCAN1 RAB5C TPPP3 MECOM KLK11 MME SH3BGR KLF6 CXCL1 TMOD3 GDI2 MAL NIBAN1 HBB GPD1L KPNA4 NCOA4 EGFL6 MX2 PLEK2 IL1RN
GYPC DLST DAZAP2 SIK1 SCGB1A1 SLC6A14 FABP6 PLAUR HCRT ACTA2 ALDH3A1 CAPZB SERPINB1 SCEL PSAP STAT1 HSP90B1 NBL1 TNFAIP3 TSPAN8 PRKCH SERPINB6 ARPC5 CD48 CETN2
RAB11FIP1 HOPX UPK1B LXN S100A7 BPGM EYA2 TFDP2 SLC15A2 MYO1C CAPRIN1 CLIC5 FZD6 BMP7 FEZ1 EIF2S2 TCN1 HSP90AA1 SLC4A1 UAP1 TMPRSS2 PXMP2 HBEGF HLA-B SELENOT
PRNP ELAVL1 PDAP1 CCT4 TICAM1 LAMA2 RAD23A EXOC5 CHKB RAB23 BTG3 COLEC12 TMEM230 ARAP2 GFPT2 HPGDS GLUL DUSP22 MICAL2 TARBP1 PDCD10 UBE2L6 IFIH1 FABP7

Decreased expression (249):
SSBP2, NPY1R, CXCL14, OXA1L, DNAJA3, LSM5, SCGB2A2, ADAT1, CPB1, ATP8B1, LDOC1, PEG10, GSTM3, ZNF160, DEGS1, SERPINE2, SLC3A1, NID2, TIMM22, SKIC2, CGA, PXDN, ARHGAP29, DCLK1, FBXW12,
ACADVL, SCUBE2, KCNE4, ARHGEF40, BASP1, NEAT1, NOTCH2NLA, ZNF721, TSPAN12, CCL19, KCNJ16, HSPA1A, SQSTM1, PRR11, BEX3, TSPAN4, HOXC10, OBSL1, PBX3, CXCL12, SLCO3A1, SCG5, ISYNA1, PLK2, PLAAT3,
MSN, FGFR1, METTL17, SLCO4C1, CCNF, TMEM45A, RBPMS, ITPRID2, CLU, SLC20A1, KRT14, DNAJB14, PLXNC1, CDKN1B, RET, ADCY9, CCL21, HAUS2, PLCB3, ZNF611, PRKAR2B, TNC, SARAF, SLC75A1, TPSAB1,
NPIPB3, FASN, TM9SF3, LEPROTL1, NME3, GOLGA8H, NTS, SCGB1D2, CTSA, ADCY1, PRKCSH, MICAL1, DCT, GAL, POLR1B, FXYD2, PDZK1, NETO2, NANOG, PDCD4, DNASE1L3, BAHCC1, DNAJC12, IRX5, PDGFD,
TCTA, ENG, GOLGA8A, HNRNPH1, GGCT, LONP2, JARID2, LRP2, VAMP1, FLRT3, MBD1, NOTCH1, MRPS30, UGT2B28, KPNA6, SPATA20, KIAA0930, RGS16, DIP2A, BEX1, BCAT2, NVL, ZNF91, ZNF587, KRAS,
STK10, VCAM1, HMGN5, STUB1, ENPP1, CFP, CTSD, DDX21, CPS1, FAM110B, SLC39A6, TECR, PLXND1, SPINK2, SEMA6A, ALDH8A1, PGRMC2, DHCR24, COL11A1, PMEL, PLK1, PTK2B, ZNF217, NAV2, PLXNB2,
FST, CD36, MAP7, ZMYND8, HTRA1, SH3BGRL, MAGEF1, PTPN13, ZNF580, ADARB1, ING3, RANBP6, PILRB, CDC7, FGFR3, ITGA7, PTDSS1, MAN2C1, ATP5ME, PAPSS2, ABLIM3, MAP2K7, HOXD1, SGSM2, EML3,
NUP210, C2CD5, TES, BICC1, MOK, GUSB, CEP15, SUPV3L1, CTNND1, RSBN1, U2AF2, PHLDA2, CXCL9, FHIP2B, RANGAP1, CDC42EP3, GUSBP3, LORICRIN, TRIB2, AGTR1, CHST1, GRIA2, TARDBP, CRYBG1, MCAM,
RPS27L, ABHD6, NID1, TAOK1, QPRT, HARS2, RPA3, LAMP1, COL9A3, TRIM8, VPS4B, SAFB2, KCNS3, DAPP1, BCOR, ARHGAP22, ZNF83, ACAA2, CCZ1B, WDTC1, JAG2, CRP, KDR, GTF2H3, CA12,
ACSL1, NEFH, HELLS, DKFZP586I1420, CREBL2, AZGP1, DSP, TNK2, TSN, TNFRSF10B, HEXIM1, LRFN4, VPS35L, EXT1, CUTA, LAPTM4A, AP1G2, ATP13A1, XYLT1, XPNPEP1, REEP1, TNFRSF25, PDGFA, HSD17B2
